Organism: Homo sapiens
Source: Enrichr library LINCS L1000 Chem Pert
Set type: genes differentially expressed after treatment with a drug or compound
Resource: https://clue.io/

Up-regulated or higher (45):
GULP1, CDH1, MAGEA3, MAGEA6, LAPTM4B, LANCL1, EHBP1, TUSC3, WIF1, PRAME, VWA5A, CERK, ALDH1A1, IGFBP2, RAB40B, TMEM47, CFB, QPRT, FZD6, BHLHE40, H1-0, ALDH3A2, CETN3, SNX10, SCNN1A,
TSPAN13, AEBP1, PLAGL1, TSPYL5, OSBPL10, VGLL1, ADA2, PDGFD, TFPI, EID1, CEACAM6, SVIL, PYCR1, NMU, HOXA10, IDS, STOM, PPT1, ANXA4, CXCL14

Down-regulated or lower (119):
ZFP36 DLC1 DUSP4 HOXA5 NXT1 NUP98 TNPO1 PTX3 SLC6A14 SRGN NR4A2 POLR1C ZFP36L2 MCL1 NFKBIA CD24 GCLM SUV39H1 EIF5 GADD45B TFAP2A PLPP3 TSC22D3 RELB DHRS2
CBLB NRIP1 TUBB2A ADAMTS1 FABP4 TSC22D2 CANT1 ADM CHST2 YTHDF1 FOXO1 RGS2 HSPH1 SGK1 MED17 DDIT4 SYNJ2 SCGB2A2 SLC38A1 FHL2 SNAP25 KLF2 CCL20 SERPINB3 KLF4
CDCA4 JUNB SLC5A3 IER2 ZMIZ1 JUN HBB PHLDA1 MYBPC1 ICAM1 CDC42EP4 GFPT2 MYC SQSTM1 FTH1 ATF3 CXCL2 CEBPB TOB2 ZBTB38 NOP56 NDRG1 HMOX1 SERTAD2 CCNE2
MAFB EGR2 BHLHE41 RHOB FZD7 MAFF JMJD6 DNAJB1 GSPT2 DUSP5 GADD45A KCTD12 MARCKS SMAD3 GSDME TNFRSF9 AURKA PLAGL2 XBP1 IER5 FOSL1 MKNK2 TIPARP HSPA8 NR4A3
DUSP6 NQO1 RAP2B SDC4 TNFAIP3 DUSP1 CDC25A KRT14 CITED2 NFIL3 PDGFA CXCL8 VEGFA PCBP2 HBEGF ADO CEBPD MTF2 SPATA2

Gene set: LJP006 HME1 3H-BMS-387032-0.12
